# A549 PCI-34051 1ΜM 24H

Organism: Homo sapiens
Source: Enrichr library Sciplex Drug Perturbation Signatures 2025
Set type: genes differentially expressed after treatment with a drug or compound
Resource: https://jaspar.elixir.no/

Up-regulated or higher (500):
NRF1, CPNE4, TGFB1, PARP1, GATAD2B, KPNB1, OLA1, HNRNPF, HDGF, CPLX2, NUP88, EXOC4, SCD, BRIP1, THUMPD2, RABGAP1, PAIP2, GPC1, LRP11, ARHGDIA, SLC7A5, PSME3IP1, RALGAPB, SRFBP1, HSPG2,
KRT7, ADAM15, TMEM65, VPS13B, BRWD3, ANXA1, EIF4B, TFCP2, MMAB, SFMBT2, THADA, LAMP1, KPNA2, RPN2, PPP6R2, TMED3, NHSL3, RPH3AL, PHAX, DENND1A, HNRNPAB, ZBTB38, TRAPPC12, SEMA3C, MRPS18B,
TUBB, TBC1D30, BBS9, WAC, GRIN2B, NUP107, BRCA1, ACTN4, FDFT1, ACACA, MASTL, OSBPL10, ALCAM, HIF1A, PPDPF, PSMD11, ARPP19, DKC1, BMPR2, CHST11, NAP1L1, MOCS2, SLC27A2, EHBP1, RPS21,
GPBP1L1, CMSS1, ETV4, SLC7A7, RBFOX3, OTUB1, RPL23A, GFOD1, SYNRG, CLIP2, GNB5, NEDD4L, SDF4, SPTAN1, PPP2R5E, ADAM10, EIF5AL1, NCOA3, CALCOCO2, PRTFDC1, PLCE1, LOXL2, EP400, PKM, SMARCC2,
TRIOBP, KRT18, SPINT2, CCDC88A, AOPEP, SCAPER, AP1S3, YTHDF2, ZZZ3, TNRC6C, INO80D, BICRAL, CLTC, HMGA1, PPM1G, PHGDH, TAPBP, RPS6KC1, RPL18, SERPINE1, PTGS2, ATP6V1A, M6PR, TENT2, CARMIL1,
CCDC57, CD81, TKT, CD151, BAZ2B, CST3, YWHAZ, ZFP36L1, TMEM135, WSB2, TNPO1, SLC35F3, EFTUD2, KAT6A, TMEM127, TGFBR2, IGFBP4, NDUFS8, EPAS1, FKBP5, ITGB5, HECW2, LDLRAD3, INVS, QRICH1,
ZMAT4, SKAP2, LITAF, COPA, EGFR, GPAA1, SCGB2B2, FAT1, RAD9A, ASPH, PLCB1, CLSPN, DLG5, SETD2, COPS3, PTBP2, NFE2L2, BMP4, TBC1D9B, PDIA6, TRAPPC1, RAI14, LOC112694756, TRIM56, SAP130,
TGIF1, MAML2, UBC, IGF2R, CNNM1, NOL10, HIP1, S100A6, AHNAK2, BASP1, RSPO3, SHC1, CD44, TANC1, SCAF4, NRG1, GDNF, ABHD12, S100A11, SMG6, WDR83OS, TLE5, CHCHD3, SCRN1, REEP5,
CD24, LPP, SLC38A10, CEP350, GAPDH, EXOC7, NDUFAF6, LSM4, EREG, DCBLD2, AKAP6, SLC36A4, SSR4, ALDH3A1, ASAP1, XPNPEP3, LRRFIP2, DNPEP, TRPC4AP, ABCC1, ADCK1, SCARB2, MYH10, ABHD2, TMX2,
RABL6, MTX2, RSU1, H2AZ1, XPO1, TMSB10, REXO2, CTSD, LMAN1, EXOSC1, TRIM16, NR6A1, TNS3, GCFC2, ICMT, GRB2, EXOC6B, ATG10, ADGRG6, ELF3, TIGAR, PFN1, MLLT3, RPLP1, S100A10,
TPM3, DUSP16, PACSIN2, SMU1, NBEAL1, ISG20L2, PTPRK, GGT7, SH3RF2, TESC, FAM174C, SLC25A33, COA1, ADNP, KIF14, GINS1, VOPP1, KIF3B, RPS19, BUB3, PTPN11, GGA3, CENPI, TNFRSF1A, PHACTR4,
PTPRJ, TTLL10, LY6E, RNGTT, CAMTA2, DCAF6, ARHGAP35, POLR2J3, SUPT3H, MGAT5, FIGN, FARP2, GNA12, PLPP1, SHKBP1, AKR1B10, AKR1B1, CMIP, ABLIM1, DCTN1, KHDC4, ITM2B, PLXND1, RPL37A, IL6ST,
FUCA2, FMNL2, RPL32, UBA1, PYGB, ITGAV, GNG12, TUBA1B, MKLN1, PIK3C2A, TPM4, LSG1, UBL4A, SNX24, STOX2, ITPK1, TANGO2, TOB1, ARRB2, PNPLA6, LDHB, PTGR1, RNMT, ZC3H4, UGDH,
CAPN2, ITCH, FADS2, GPX2, NT5DC3, HSD17B12, HNRNPR, OSBPL3, UPF2, CALR, PHF6, EIPR1, KIF1B, RAB5B, JUP, UBN1, ARPC5L, HSPA4, PDS5A, ECHS1, GDE1, PDXK, SSH2, ST3GAL2, IKBKB,
TUBGCP2, PAXBP1, SYMPK, CAPRIN1, AVEN, TMEM179B, ADCY9, TRAPPC9, GTSE1, SELENOI, YES1, PRC1, HELLS, AHCYL2, RAB10, ERICH1, CYP1B1, NECTIN2, IGF2BP3, CXXC1, CERS6, EIF5B, HECTD1, DKK1, MORC4,
TPI1, PUM2, TBX18, RBM15, MYOF, MAVS, WAPL, NUCB1, JKAMP, CTDSPL2, COMMD10, AKR1C2, GAPVD1, DST, KLHDC10, SREBF1, NUAK2, ANO5, ITGB3BP, PCNA, RCAN3, TMBIM6, GNE, VAV3, S100A4,
FKBP3, MORC2, TCP1, TPT1, PPIB, TM4SF18, EXOC5, PERP, EPB41L4A, SMC4, SNX6, FNDC3A, ANXA2, TMTC2, NBPF12, PTPRS, AKR1C1, IRS2, ECT2, PCNT, CENPF, GHDC, BCAP29, TBC1D4, OPA3,
CCNI, EMC7, VEGFB, PCLO, MYH9, LCLAT1, PRPSAP1, SLC35B4, FBXO42, MUSK, OPN3, PARVB, NHSL1, EBAG9, KRT8, CPEB2, CRKL, KIF3C, GPRC5A, SMG9, RACK1, UBE2M, IQGAP2, PON2, TSC22D2,
PPARG, ERI3, ATP1B3, ATP1B1, ZNF236, MYO9B, PACS1, PCSK6, CLPTM1, SHARPIN, STAT1, MFSD1, GNB1, CUL3, CYTH2, ABTB3, STIL, DMXL2, TGFB2, SCFD2, PCNX1, TNFRSF21, KNTC1, TSPAN14, ACAD10,
PSMD1, PIGF, DHRS7B, SDF2, GULP1, TACR1, MGST1, SRSF3, MYDGF, CTSB, ZNF251, ZNF518A, CAMKK2, GOLPH3L, MAP2K2, ANXA4, SLC11A2, CDC25C, CA12, PTMS, UACA, ZMYND8, MPDU1, ZBTB7A, NETO2

Down-regulated or lower (500):
AATF, ABCC3, ABL1, ABTB2, ACAP2, ACBD6, ACTG1, ACYP2, AGAP1, AGR2, AKAP13, AKT3, ALDH1A1, ALDH3A2, ANAPC11, ANAPC5, ANKIB1, ANP32A, AP2B1, APBB2, APP, APPBP2, APTX, ARF4, ARHGAP12,
ARHGAP17, ARHGAP26, ARHGEF11, ARHGEF28, ARID4B, ARIH1, ARL15, ARL8B, ARPC2, ARRB1, ASH1L, ATE1, ATG7, ATP13A3, ATP6AP1, ATRX, ATXN2, ATXN7, AVL9, BABAM2, BAIAP2L1, BAZ1A, BAZ1B, BBX, BCL2L1,
BEND7, BIRC6, BMPR1B, BPTF, BRD4, BTBD7, CACNA1D, CAMK2N1, CAPN7, CAPZB, CASK, CATSPERB, CBX1, CCDC138, CCT3, CCT4, CD99L2, CDC27, CDC42BPA, CDH4, CDK13, CDK6, CDKL5, CELF1, CEP170,
CFH, CHD6, CHPT1, CKAP5, CNOT10, CNTNAP3B, COASY, COL4A4, COX6A1, CPNE8, CREB3L2, CREBBP, CSNK1A1, CST1, CTDSPL, CTNNA1, CUL1, CUL4A, CUL5, CYP24A1, DAPK1, DDX46, DENND4A, DENND4C, DHX9,
DIAPH2, DIS3L2, DNAAF9, DNAH14, DNAJC11, DNAJC7, DNM1L, DNM2, DNMBP, DOCK4, DYNC1H1, DYNC1LI2, DYNC2I1, ECPAS, EEF1D, EEF2, EFNA5, EIF2S1, EIF3E, EIF6, ELF2, ELMOD3, EML4, EPB41L2, EPRS1,
EPS8, ERMP1, ERN1, ERRFI1, ETNK1, EXD3, EXT1, EZR, FA2H, FAM107B, FAM13A, FAM168B, FANCC, FANCI, FASN, FBL, FCGBP, FGA, FGB, FGD4, FGD6, FKBP11, FLNB, FNDC3B, FOSL1,
FOXN2, FTL, GALNT10, GBE1, GFPT1, GLIS3, GMDS, GNAQ, GNPDA1, GOLGA2, GOLM1, GPATCH8, GPBP1, GPC6, GSR, HADHB, HDLBP, HEATR5A, HECTD4, HKDC1, HMBOX1, HMGA2, HNRNPC, HNRNPM, HSP90AA1,
HSP90AB1, HSPA8, HSPD1, IGF2BP2, IGFBP3, IGSF11, INPP4B, INSR, INTS7, ITGA3, ITSN2, KANSL1, KCTD20, KDM2A, KIAA1549, KIAA1671, KIAA1958, KIF1C, KIFC3, KIRREL3, KLF3, KRT81, KTN1, KYNU, LAMB1,
LDHA, LGALS3BP, LGR4, LIMCH1, LIN9, LLGL2, LMBR1, LPGAT1, LRBA, LRCH3, LRP10, LRP6, LRRFIP1, LTBP1, LUC7L3, MACF1, MAML3, MAP3K14, MAP3K2, MAP3K21, MAP3K9, MAPK6, MAPK9, MBNL1, MECP2,
MED13, MED13L, MED15, METAP2, MICU1, MINDY2, MLLT10, MLPH, MLXIP, MPZL1, MTDH, MTHFD1L, MUC5AC, MUC5B, MYO10, MYO18A, MYO1E, MYO5C, NAA15, NBAS, NCKAP5, NCOR1, NCOR2, NF1, NFATC3,
NFIA, NFIB, NIBAN2, NINL, NLGN4Y, NPAS2, NPEPPS, NPLOC4, NQO1, NR2F2, NRP1, NTN4, NUDCD3, NUFIP2, OPHN1, PA2G4, PABPC1, PAFAH1B1, PALLD, PAN3, PARD3, PARP4, PATJ, PAWR, PBX1,
PCCA, PCDH9, PCED1B, PDCD4, PDE10A, PDE3A, PDE4D, PDE7B, PDE8A, PDIA3, PDIA4, PDLIM5, PDZD8, PEBP1, PELI2, PER2, PFDN5, PHACTR2, PHB2, PHF20L1, PHKB, PHTF2, PIK3CB, PITPNC1, PKP4,
PLCH1, PLD5, PLEC, PLEKHH2, PMEPA1, PPP2R2A, PPP2R2C, PPP2R5A, PPP3CB, PRKCA, PRKCE, PRKCSH, PRPF40A, PRRC2B, PSD3, PSMA3, PTCD3, PTEN, PTMA, PTP4A2, PTPN12, PTPN14, PTPN2, PTPRF, PTPRM,
R3HDM2, RAB11FIP3, RAD23B, RAD51B, RAD54L2, RALA, RALGAPA1, RALGAPA2, RANBP17, RAP1B, RAPGEF1, RARRES1, RBM25, RBM39, RBM6, RBMS2, RC3H1, RCOR3, RGS17, RGS3, RHOBTB1, RHOBTB3, RHPN2, RIC8B, RICTOR,
RILPL1, RNASE1, RNF115, RNF170, RNF19A, RNF213, RNF24, RPL12, RPL3, RPL30, RPL38, RPL8, RPRD1A, RPS11, RPS14, RPS16, RPS27, RPS29, RPS3, RPS5, RPS6KA3, RPS6KB1, RPS7, RPS8, RPSA,
RRM1, RTN3, SBF2, SCAMP1, SCFD1, SCMH1, SEC31A, SEC63, SEPTIN6, SERPINA2, SH3D19, SHANK2, SHLD1, SIK3, SIL1, SKP1, SLC12A2, SLC1A5, SLC22A3, SLC23A1, SLC25A16, SLC2A3, SLC38A1, SLC4A7, SLC7A11,
SLC9A7, SMAD3, SMAD6, SMG1, SMURF2, SND1, SNRPB, SNRPD2, SPAG9, SPATA6L, SPATS2, SPNS1, SPRED2, SPTBN1, SQSTM1, SREBF2, SRRM2, SRSF4, ST6GAL2, STAT6, STRN3, STX8, STYXL1, SUZ12, SVIL,
SYNE1, TACC2, TALDO1, TAOK1, TAOK3, TBC1D8, TBCE, TBL1X, TBL1XR1, TC2N, TCF12, TFDP2, TGM2, THRB, THSD4, THSD7A, TMEM248, TMEM87A, TMPRSS4, TNKS, TNPO3, TNRC6B, TP63, TPM1, TRAF3,
TRERF1, TRIM44, TRIO, TRPM7, TSEN2, TTC19, TTC39C, TUSC3, TXNRD1, UBE2B, UBE2E1, UBE2E2, UBE2K, UBE3C, UBE4A, UBR3, UBXN7, UCK2, UGGT1, USP34, USP47, USP8, UTRN, VCAN, VIM,
VPS8, VRK2, VSIG10, VTI1A, WDFY3, WDPCP, WDR44, WDR70, WDR72, WWOX, XPC, XRN2, YWHAE, YWHAQ, ZBTB20, ZC3H7A, ZCCHC7, ZEB1, ZMYM2, ZMYM4, ZNF124, ZNF292, ZNF609, ZNF638, ZNF652
